Set: SYK DRUGINHIBITION HUMAN GSE43510 SAMPLE 2022
Species: Homo sapiens
Database: KEA3, kinase perturbations GEO library
Content: genes that change after a single kinase is perturbed (GEO study)

Genes (294):
ABHD6, ACP3, ADA, ADAT2, ADGRE1, ADM, AICDA, AK2, AKAP12, ALDH1B1, ALKBH2, AMIGO2, ANKLE1, ANKRD9, AP2B1, APP, ARMH1, ASPHD1, AUNIP, B3GALNT1, BATF, BATF3, BCAR3, BCL2A1, BEND3,
BID, BSPRY, BST2, BTBD19, BYSL, C2orf76, C8orf33, CA2, CACHD1, CACNA1D, CAV1, CCDC28B, CCDC86, CCL22, CCL4, CCND2, CD180, CD1C, CD36, CD40, CD69, CD83, CDC6, CENPV, CIART,
CKB, COA7, COCH, COL8A2, CPNE2, CTPS2, CTTN, CYB561A3, CYB5R2, CYFIP1, DCTPP1, DDN, DDX60, DHCR7, DHRS11, DHRS13, DHRS3, DHRS9, DRAM1, DTL, DTX4, DUS3L, DUSP10, DUSP2, DUSP5,
DUSP7, DZIP1, EBI3, EGR1, EGR2, EGR3, EGR4, EIF4EBP1, ENDOD1, EPHB1, ERCC6L2, EVI2A, EXOSC4, FBXO6, FCMR, FEZ1, FIGNL1, FJX1, FMOD, FOXC1, FUOM, GATM, GBP2, GEM, GEMIN5,
GEMIN6, GPT2, GRPEL1, GUSBP5, GYPC, HERPUD1, HIVEP3, HLF, HOMER1, HVCN1, IDO1, IER2, IFI44, IFI44L, IFIH1, IFIT1, IFIT3, IFIT5, IFRD2, IL10, IL12A, IL2RB, IL4I1, IL7, IMPDH1,
INPP5F, ISG15, ISL2, ISOC2, JAZF1, JMJD4, JUN, JUNB, KANK1, KCTD12, KIF9, KISS1R, KLF2, KLHL23, KMO, LAIR1, LDLRAD3, LGALSL, LINC00158, LINC02909, LMNB1, LONRF1, LONRF3, LSAMP, LTBP3,
LYAR, LYSMD2, MAFF, MANEAL, MAP3K8, MAT2A, MCM10, METTL1, MIR155HG, MIR17, MOCOS, MPEG1, MTCL1, MTHFD1L, MX1, MYADM, MYBBP1A, MYC, MYO7A, MYOCD, NEIL2, NEK6, NFKB2, NFKBIA, NFKBID,
NFKBIE, NFKBIZ, NIBAN1, NOLC1, NPM3, NR4A3, NUDT4, NXT1, ODC1, OGDHL, PA2G4, PAK1IP1, PARM1, PARVB, PAX9, PDCD2L, PDP2, PHACTR1, PHF5A, PIEZO1, PIM2, PIM3, PLD6, PLEK, PLEKHA7,
PLPP4, POLE2, POLR1C, PRPS2, PRR7, PRRG4, PTGER4, PTPN6, PUS7, RASGRP1, RC3H1, RELB, RHOQ, RNF183, RRP7A, RRP9, SACS, SELL, SETBP1, SGK1, SGPP2, SH2D2A, SH2D5, SHISA3, SIAH2,
SIGMAR1, SLAMF7, SLC12A8, SLC16A9, SLC19A1, SLC19A2, SLC25A15, SLC25A19, SLC29A1, SLC38A5, SLC43A1, SLC68A1, SLCO4A1, SNAPC4, SPHK1, SPR, SPRED1, SRGN, STAT5A, STOM, SULF2, SYNGR3, TAF4B, TBC1D30, TEAD4,
TESC, TGFB1, TGFBR3, TIAM1, TIPIN, TLCD1, TLCD3A, TLR1, TLR10, TM2D3, TMCC3, TMEM201, TNF, TNFAIP3, TNFAIP6, TNFRSF13B, TNFRSF17, TNFRSF1B, TNFRSF21, TSR1, TTLL12, TUBB2A, TUBB6, UBALD2, UTP11,
UTP15, UTP20, UTP25, UXS1, VASH2, VEGFA, WARS1, XAF1, XPOT, ZBTB32, ZFP36, ZMYND19, ZNF232, ZNF37BP, ZNF385C, ZNF485, ZNF57, ZNF593, ZNRF3
